Gene set: CRCGN016_MCF10A.WT.HP_24H:H20
Species: Homo sapiens
Database: Harmonizome dataset Carcinogenome Chemical Perturbation Carcinogenicity Signatures
Description: estriol 33.99 um perturbation at 24 h in MCF10A.WT.HP (Carcinogenome)
Set type: small molecule perturbation
Association: gene-small molecule perturbation associations by differential expression of gene following small molecule perturbation
Measurement: gene expression by L1000 assay

Increased expression (18):
- TBX2 (T-box transcription factor 2)
- AGL (amylo-alpha-1,6-glucosidase and 4-alpha-glucanotransferase)
- ZW10 (zw10 kinetochore protein)
- MAPKAPK5 (MAPK activated protein kinase 5)
- PECR (peroxisomal trans-2-enoyl-CoA reductase)
- EIF2B3 (eukaryotic translation initiation factor 2B subunit gamma)
- BACE2 (beta-secretase 2)
- KLHL21 (kelch like family member 21)
- CHN1 (chimerin 1)
- SPC25 (SPC25 component of NDC80 kinetochore complex)
- SATB1 (SATB homeobox 1)
- HIKESHI (heat shock protein nuclear import factor hikeshi)
- ECHDC1 (ethylmalonyl-CoA decarboxylase 1)
- EVL (Enah/Vasp-like)
- RBM7 (RNA binding motif protein 7)
- CADM1 (cell adhesion molecule 1)
- UBA2 (ubiquitin like modifier activating enzyme 2)
- EDNRB (endothelin receptor type B)

Decreased expression (35):
- TIMP1 (TIMP metallopeptidase inhibitor 1)
- MRPS2 (mitochondrial ribosomal protein S2)
- UBE3C (ubiquitin protein ligase E3C)
- COG7 (component of oligomeric golgi complex 7)
- DHRS7 (dehydrogenase/reductase 7)
- WASHC4 (WASH complex subunit 4)
- DCUN1D4 (defective in cullin neddylation 1 domain containing 4)
- GDF15 (growth differentiation factor 15)
- PPP1R26 (protein phosphatase 1 regulatory subunit 26)
- GNAS (GNAS complex locus)
- NACC2 (NACC family member 2)
- NUSAP1 (nucleolar and spindle associated protein 1)
- ATP5F1E (ATP synthase F1 subunit epsilon)
- SEC16A (SEC16 homolog A, endoplasmic reticulum export factor)
- PMPCA (peptidase, mitochondrial processing subunit alpha)
- MAN1B1 (mannosidase alpha class 1B member 1)
- POMT1 (protein O-mannosyltransferase 1)
- UBB (ubiquitin B)
- NELFB (negative elongation factor complex member B)
- BASP1 (brain abundant membrane attached signal protein 1)
- UBAC1 (UBA domain containing 1)
- EDF1 (endothelial differentiation related factor 1)
- MT1X (metallothionein 1X)
- CHAD (chondroadherin)
- LTBR (lymphotoxin beta receptor)
- ACAA1 (acetyl-CoA acyltransferase 1)
- LRP5 (LDL receptor related protein 5)
- ANAPC2 (anaphase promoting complex subunit 2)
- FTCD (formimidoyltransferase cyclodeaminase)
- DLST (dihydrolipoamide S-succinyltransferase)
- DAZ2 (deleted in azoospermia 2)
- TSC1 (TSC complex subunit 1)
- SMARCAL1 (SNF2 related chromatin remodeling annealing helicase 1)
- REXO4 (RNA exonuclease 4)
- TRIP6 (thyroid hormone receptor interactor 6)
